# Yy1 (DataSet_11_183)

Organism: Mus musculus
Source: KnockTF
Method: differential expression after knockdown or knockout of a transcription factor or cofactor; direction is not given

Most changed genes, in the source's order (200):
Slc5a4b Cyp3a25 Cubn Plb1 Slc34a2 Slc5a4a Npl G6pc1 Slitrk6 Maob Tmigd1 Dnase1 Rdh7 Yy1 Fam151a Cyp2c55 Cyp2c29 Adh4 Vwa1 Slc5a8 Susd2 Ugt2b5 Ces1f Gdpd2 Lct
Bst1 Adh6a Acaa1b Ces2a Slc5a12 Chic1 Gm3336 Dbt Spmip3 Gstm3 Aldh1a7 Ech1 Aqp3 Fmo4 Tet2 Cndp1 Akr1c14 Mb21d2 U90926 Xpnpep2 Fbp1 Slc6a20a Mep1a Mme Reg3a
Cda Cyp4v3 Eda2r Aldh1a1 Plbd1 Egln3 Tgfbi Clstn1 Slc2a2 9230114K14Rik Slc5a11 Usp2 A430033K04Rik Asah2 Adh1 Ces1d Btbd19 As3mt Ephx1 Hsd17b10 Chchd10 Pccb Cyp2b10 Apoc3 Zhx1
Slc36a1 Mgat4c Slc13a1 Dio1 Sgk1 Clybl Aspa Pkd2 Tmt1b Bco2 4933405D12Rik Zfp335 Cyp3a11 Eci1 Gpr155 Pdzk1 2010106E10Rik Igsf9 Kbtbd11 Ces1e Pm20d1 Cox7a1 Cyp2c65 Rapgefl1 Mns1
Mcpt1 Vnn1 Slc26a6 Agmo Slc7a15 Strn4 Dpyd Gstm2 Slc30a2 Psat1 Nlrc5 Slc47a1 Gde1 Hsd17b2 Cyp27a1 Cyp2j6 Cyp2d26 Rorc Gsdmc2 Slc51a St3gal4 Noxred1 Hpgd Zfp389 Gsta3
Ppargc1a Cd36 Esr1 Aqp7 Nat8 Slc6a19 Cyp2c68 Prss23 Ceacam20 Gstm1 Zhx2 Iyd Tmem278 Gnpda1 Galk1 Il18 Dhrs3 Khk Trim30d Cideb Sec14l2 Rnd2 Slc13a2 Cirbp Drc8
Atxn1 Espn Slc5a6 Nherf4 Siva1 Rgcc Zfand1 Sycp3 Gal3st2 2310001H17Rik Cyp4b1 Pepd Slc25a45 Ace Pbld2 Mafb Ugt2a3 Cd55 Phlpp2 Pmp22 Acsm5 Il33 Pink1 Plekhf1 Vat1
Hsd17b8 Nipsnap1 Pla2g4c Slc22a4 Msi2 Gng10 Abcg5 Slc7a8 Rps25 Sectm1b Hao2 Pou2af2 Abca1 Alpi Smpdl3a Duoxa2 Slc25a34 Bcap29 Sowaha Acss1 Tmem117 Nlrp9b Igf2 Steap1 Lrrc19
